Organism: Rattus norvegicus
Source: Enrichr library TG GATES 2020
Set type: genes differentially expressed in rat or human cells and tissues after a compound
Resource: https://toxico.nibiohn.go.jp/english/

Genes (110):
Acsm3 Adamts1 Adh4 Adora2b Akip1 Akr7a3 Alas2 Aldh1a1 Amh Arhgef26 Arrdc3 Bbs2 Bhlhe40 Bmpr2 C10h5orf15 C13h1orf53 C5h1orf50 Cdc42ep4 Cdkn1a Chd1l Chka Cish Cryl1 Cyfip2 Dusp1
Dusp6 Efna1 Elovl6 Enc1 Enpp5 Ephx1 Eri2 Fasn Fkbp5 Foxa2 Foxo3 Glyatl2 Gpm6a Gsta3 Hamp Herpud1 Hes1 Hsd17b2 Hyls1 Id2 Id3 Ier5 Igfbp1 Il6r Ip6k2
Irf2bp2 Klf13 Klf15 Klf9 Klhl24 Lancl1 LOC102546992 LOC102549726 LOC501038 Lpin1 Lrrn3 Mfsd2a Micu2 Mid1ip1 Mki67 Mrpl50 Mt2 Mtmr7 Nfe2l2 Nox4 Nr0b2 Nr1d2 Parp4 Pex11a Polg2
Prc1 Prkra Proser2 Psma7 Rab30 Rapgef4 Rapgef5 Rasgef1b Rcan1 RGD1559600 Rgs16 Rpl7 RT1-CE1 Rt1-ec2 RT1-T24-4 Rtp3 Rwdd3 Scyl3 Sh3bp5 Slc17a3 Slc22a4 Slc25a25 Slc25a33 Slc34a2 Slc43a1
Slco1a6 Sparc Spring1 Tbx19 Tle1 Tomt Vnn1 Zfc3h1 Zfp189 Zfp354a

Gene set: 3d BEA
